AD-92-AP11_0.1uM
Homo sapiens, Harmonizome dataset NIBR DRUG-seq U2OS MoA Box Gene Expression Profiles

Dose=0.1uM, Chenodiol, Farnesoid X Receptor (FXR) Agonists;11-beta-Hydroxysteroid Dehydrogenase Type 1 (11beta-HSD1) Inhibitors targeting HSD11B1, NR1H4 (Novartis, 10133)

Link: https://pubchem.ncbi.nlm.nih.gov/compound/10133
Set type: drug perturbation
Association: gene-drug perturbation associations by differential expression of gene following drug perturbation
Measurement: gene expression by RNA-seq

Increased expression (3):
- MRPL52 (mitochondrial ribosomal protein L52)
- PSMB3 (proteasome 20S subunit beta 3)
- FAU (FAU ubiquitin like and ribosomal protein S30 fusion)
